Set: CPC014 HCC515 6H-BRD-K88551539-10.0
Species: Homo sapiens
Database: Enrichr library LINCS L1000 Chem Pert
Set type: genes differentially expressed after treatment with a drug or compound
Resource: https://clue.io/

Up-regulated or higher (37):
ACAA2, ACHE, APMAP, ARHGAP28, ATP6V0A1, CACNA1G, CDC14B, CNDP2, COPZ1, CORO1A, CRHR2, CYLD, DHDDS, DPT, ECPAS, GLO1, GZMK, IFNAR1, KAT8, KIAA0319L, KLF3-AS1, KLHDC8A, MAP1A, NCK2, NISCH,
NMT1, NOX4, NRSN2, PAX4, PGM5, PLCE1, PPP1R10, PRPF4, PURA, PUS7L, TMEM231, TSR3

Down-regulated or lower (57):
APEH CAPN1 DUT GNB5 LINC00472 CRK GNAT1 ADK ADCY9 ELP1 DKFZP434A062 RPL39L AGK MICALL1 PCLAF ATN1 CSGALNACT2 TRAM2 CTRB2 FASTKD5 CETN3 GGCX ZNF821 FPGS PPP1R12B
KLK13 LILRB3 BECN1 MAPKBP1 ASMT INTS9 HSD17B12 CLCN7 FMO2 CALCRL DTX2 ZNF132 FYN APOA1 DKK3 KDR NRP1 GJD2 CBS ANK2 ST8SIA3 PTPRC ZNF862 CCL4 CRISP3
BBIP1 NALF2 CTTN GMNN ARHGEF18 ATP2C1 EGLN2
